# BRD-U61997977_WZ-4-145_HME1_3_h_3.33_um

Organism: Homo sapiens
Source: Harmonizome dataset LINCS L1000 CMAP Signatures of Differentially Expressed Genes for Small Molecules
Set type: small molecule perturbation
Association: gene-small molecule associations by differential expression of gene following small molecule perturbation
Measurement: gene expression by L1000 assay

Increased expression (48):
- PPP1R3C (protein phosphatase 1 regulatory subunit 3C)
- NUPR1 (nuclear protein 1, transcriptional regulator)
- FAM107A (family with sequence similarity 107 member A)
- ALDH1L1 (aldehyde dehydrogenase 1 family member L1)
- TSC22D3 (TSC22 domain family member 3)
- S100A8 (S100 calcium binding protein A8)
- NNMT (nicotinamide N-methyltransferase)
- PLA2G2A (phospholipase A2 group IIA)
- SUN1 (Sad1 and UNC84 domain containing 1)
- 1060P11.3
- DEPP1 (DEPP autophagy regulator 1)
- C3 (complement C3)
- S100A9 (S100 calcium binding protein A9)
- SPINK1 (serine peptidase inhibitor Kazal type 1)
- CBR3 (carbonyl reductase 3)
- ID2 (inhibitor of DNA binding 2)
- RARRES1 (retinoic acid receptor responder 1)
- GPR37 (G protein-coupled receptor 37)
- VGLL1 (vestigial like family member 1)
- S100P (S100 calcium binding protein P)
- SLC2A10 (solute carrier family 2 member 10)
- CDKN1B (cyclin dependent kinase inhibitor 1B)
- CLU (clusterin)
- MAN1A1 (mannosidase alpha class 1A member 1)
- AKR1B10 (aldo-keto reductase family 1 member B10)
- GPX3 (glutathione peroxidase 3)
- MMP7 (matrix metallopeptidase 7)
- PROM1 (prominin 1)
- CD163 (CD163 molecule)
- MDFIC (MyoD family inhibitor domain containing)
- ABHD4 (abhydrolase domain containing 4, N-acyl phospholipase B)
- F13A1 (coagulation factor XIII A chain)
- BLVRB (biliverdin reductase B)
- TMT1A (thiol methyltransferase 1A)
- CXCL12 (C-X-C motif chemokine ligand 12)
- DEFB1 (defensin beta 1)
- SGCE (sarcoglycan epsilon)
- SLPI (secretory leukocyte peptidase inhibitor)
- ADD3 (adducin 3)
- GABRP (gamma-aminobutyric acid type A receptor subunit pi)
- PDGFD (platelet derived growth factor D)
- VSIG4 (V-set and immunoglobulin domain containing 4)
- FOXN3 (forkhead box N3)
- MS4A4A (membrane spanning 4-domains A4A)
- ID3 (inhibitor of DNA binding 3)
- TWIST1 (twist family bHLH transcription factor 1)
- KRT19 (keratin 19)
- ADH5 (alcohol dehydrogenase 5 (class III), chi polypeptide)

Decreased expression (46):
- AKAP12 (A-kinase anchoring protein 12)
- ATP9A (ATPase phospholipid transporting 9A)
- CCL20 (C-C motif chemokine ligand 20)
- CCL5 (C-C motif chemokine ligand 5)
- CCND1 (cyclin D1)
- CCNE2 (cyclin E2)
- CD8A (CD8 subunit alpha)
- CD9 (CD9 molecule)
- CDC25A (cell division cycle 25A)
- CST7 (cystatin F)
- CXCL1 (C-X-C motif chemokine ligand 1)
- CXCL8 (C-X-C motif chemokine ligand 8)
- DEGS1 (delta 4-desaturase, sphingolipid 1)
- DUSP4 (dual specificity phosphatase 4)
- DUSP6 (dual specificity phosphatase 6)
- EGR3 (early growth response 3)
- EHD1 (EH domain containing 1)
- FOSL1 (FOS like 1, AP-1 transcription factor subunit)
- GZMA (granzyme A)
- GZMK (granzyme K)
- HBEGF (heparin binding EGF like growth factor)
- HMGA2 (high mobility group AT-hook 2)
- ICAM1 (intercellular adhesion molecule 1)
- IER3 (immediate early response 3)
- IGHM (immunoglobulin heavy constant mu)
- IGLV3-19 (immunoglobulin lambda variable 3-19)
- IL1B (interleukin 1 beta)
- ITGA6 (integrin subunit alpha 6)
- LIF (LIF interleukin 6 family cytokine)
- MAP2K3 (mitogen-activated protein kinase kinase 3)
- MYC (MYC proto-oncogene, bHLH transcription factor)
- OSBPL10 (oxysterol binding protein like 10)
- PFKP (phosphofructokinase, platelet)
- PHLDA1 (pleckstrin homology like domain family A member 1)
- PHLDA2 (pleckstrin homology like domain family A member 2)
- PLAUR (plasminogen activator, urokinase receptor)
- PTGS2 (prostaglandin-endoperoxide synthase 2)
- SLCO4A1 (solute carrier organic anion transporter family member 4A1)
- TCL1A (TCL1 family AKT coactivator A)
- TFPI2 (tissue factor pathway inhibitor 2)
- TGFA (transforming growth factor alpha)
- TGM2 (transglutaminase 2)
- THBD (thrombomodulin)
- THBS1 (thrombospondin 1)
- TM4SF1 (transmembrane 4 L six family member 1)
- TXNDC9 (thioredoxin domain containing 9)
